Organism: Homo sapiens
Source: Enrichr library LINCS L1000 Chem Pert
Set type: genes differentially expressed after treatment with a drug or compound
Resource: https://clue.io/

Up-regulated or higher (65):
ANK1 DLGAP1 PRNP GMNN NR3C1 HUS1 KLHL26 G3BP2 ATN1 MLEC GABPB1 LILRB3 TGM2 EPHX2 ABI2 ATP6V1E1 AK2 TM2D3 DKFZP434A062 CLEC1B KDM6A TAPBPL YIPF1 ALDH9A1 CHCHD7
DLGAP4 MACF1 IL16 ARHGAP12 LRFN4 ST8SIA3 DICER1 DTX2 IFNW1 TIMP3 CLEC16A LDLRAP1 IER3 BRD3OS KDM4A DNAJC9 WASHC4 ADSL MARS1 CASP6 NAXD ALDOA ACOX1 ITCH CHRDL1
CLPX LONP2 DSG2 ZNF646 APOE CAST WASHC3 PGAM1 CMAS CBFA2T2 NR0B1 CASP1 CYP2E1 MSH6 TAX1BP1

Down-regulated or lower (27):
ABCA2, ARID1A, ASAP3, ASPH, ATG3, BABAM2, BAIAP2, BRD4, CACNB1, CMKLR1, CPNE6, DNAH9, DYNC2LI1, ECEL1, ESRRA, EVA1B, FOS, GNL3L, HLA-B, HNRNPH2, HOOK1, ISL1, NFKBIE, RAB11B, TSPAN3,
WNT7A, XBP1

Gene list: CPC003 HA1E 24H-ici-199,441 hydrochloride-10.0
